BRD-K81120201
Homo sapiens, Harmonizome dataset LINCS L1000 CMAP Chemical Perturbation Consensus Signatures

Set type: small molecule perturbation
Association: gene-small molecule associations by differential expression of gene following small molecule perturbation
Measurement: gene expression by L1000 assay

Increased expression (248):
RPL37A, RPL32, RPS18, MAST4, IL18R1, IRGQ, FYCO1, MCTP1, ASAP2, CCDC106, TM7SF2, SELENBP1, ATG4A, BMP6, RPL23A, ICAM1, MARK1, ASXL1, PIK3IP1, PPIA, EPHX1, MCCC1, SYT1, RPL31, HLA-E,
RPS10, CYB5R1, MYO1D, TBC1D30, MYLIP, UBE3B, CD9, DVL3, SV2C, MARCHF2, POU3F1, RIPK1, DHTKD1, TBC1D17, ZNF304, REPS2, P2RX4, MAN2B2, HOXA5, PSEN2, GFOD1, HCP5, CTNS, HMBOX1, SOX5,
HERC1, CCNJ, HEXA, TRIM24, CHN1, DHRS3, GID4, IL10, COBLL1, BRAP, ANO10, ATF7IP2, DEPP1, PRAF2, CYLD, PITPNC1, ATP9A, EPB41L4A, HLA-B, PECR, BPHL, HLA-F, CALCOCO1, TAPBP, CYB5R2,
RPS15, DCAF1, MYCT1, SUOX, BPGM, GOLGA1, SCARB1, PSMB9, KIF23, IGF2R, ACTR1A, NUCB1, PSMC5, ICAM4, XRCC1, DPP8, ZRSR2, ARID4B, TAP1, NTRK1, NFKB2, PLD1, RPS6KA2, HLA-C, UNC13B,
ERO1B, RPS27, KCNC2, ARMH3, DNASE2, TNFAIP3, FBXO28, TCF15, RAB5B, TACC1, MEF2A, ZZEF1, ABCB9, SAP30L, TBC1D8, TTC13, GLCE, EPAS1, BRAF, TLE3, DOCK4, WDR45, TFF3, SERINC3, RPIA,
SERPINB6, WDR33, BTN2A2, SMPDL3B, PARD6B, EIF2AK3, RRAS, WRN, LGALS2, SELE, MTMR3, BTD, MINDY1, HBQ1, WDR37, GRN, LAMB2, LSS, PLOD1, HLA-A, ASCC2, NDUFS2, TNFRSF9, ZNF8, DVL2,
NEDD9, INPP4A, ECHDC2, IL33R, LIN37, SPATS2, NELL2, BTN3A3, PLEKHO2, DCBLD2, MCUR1, RPL7A, RPL41, CHST7, ATG13, FOXN3, SHROOM2, MAP4K4, VKORC1, AAMDC, HECA, NOS2, PTP4A2, S1PR2, HECTD4,
NBAS, NCBP3, PDK2, CORO1B, FXYD1, TRAF1, ZHX2, KCNMA1, MIPEP, PCYT1A, GALNT6, ZNF83, HIVEP1, SENP5, TMEM8B, RND1, ECHDC3, MTOR, RIT1, CBR3, SLC38A12, STAT4, MKRN1, MARCHF6, HMCES,
DNASE1L1, NFKBIA, RPS6KC1, ZNF211, ZNHIT2, MINDY2, SMUG1, SLIT2, RIPK4, FAM110D, CPAP, KDM4C, EMP2, SUMO1, PPIP5K1, NDRG4, RRAGD, SAP18, RPLP0, ADCY6, SLC39A8, PHTF1, MTRF1, SNCA, ADD1,
ARL2, CD3D, ARHGEF3, RABIF, ELOA, DRC9, NIN, BIK, ITK, MTERF3, TMPRSS15, BAG4, CSRNP2, MFGE8, CYTH2, PIGT, SIRT5, PLXNA1, TGM2, KLRK1, ISG20, PIP4K2A, DNMT3A

Decreased expression (307):
NME1, IFNA4, IFNA21, TUBB6, SMC4, VDAC1, IFNA10, GFRA4, TOP2A, CRYBG2, IFNA7, TPM1, ARHGEF38, TTC22, RRM1, RASGRP2, POTEKP, MCM4, TYMS, KRTAP5-8, DCK, PSMA7, RALB, VENTX, MYDGF,
B4GALNT1, LAD1, GDF9, SERPINB5, SMCHD1, TMX1, UBE2V2, IFNA17, EIF3M, FAM76A, PUF60, IFNA14, SYPL1, FCAR, GRM6, NPPB, CRB1, CCDC177, SLIRP, ZNF835, COL3A1, PRMT5, FRMPD4, OR2W1, SNRPD1,
GPX2, PCNP, PRDM12, NCR2, MGAT2, SLC22A14, ZKSCAN7, THOC7, GPR75, PDE6H, MDH2, IL12RB1, LY6H, DDX3Y, TGIF1, DHRS2, ARHGDIG, PRELID3B, TSPAN32, CDKN1B, KHDRBS2, HNRNPF, MAS1, ZNF816, SYNDIG1,
RPS17, NDUFC1, EMC8, ADAMTSL4, ZNF507, IFNB1, BAHCC1, FXYD6, EBNA1BP2, PRKY, NELFCD, GABRA1, ADAMTS6, MAGEH1, MEFV, ITGAX, AQP2, HTR2A, KRIT1, ELOVL1, FRAS1, NDST3, CA7, ZFR, SLC25A6,
PRAMEF12, CAPZA2, CPN1, COL1A2, ASPH, OR2H1, DRD5, ASIC4, TMEM248, LRRC8D, H2AX, VIPR2, ZZZ3, RPS25, INE1, CACNB4, CSTF3, SNX5, DRC4, MPHOSPH6, POLR2K, DPY19L2P2, ASF1A, GJA1, HMBS,
ATG10, GABRA5, BARX2, GINS1, HNF4A, TMEM50A, OMG, ARPC1A, SLITRK2, KBTBD11, CRHR2, IFIT2, KDM5D, SPTB, MYO15B, CNIH1, CCNP, CD5, LRIF1, SPATS2L, RFPL3, BICDL1, GABBR2, GPATCH4, RPGRIP1,
MELK, ZNF85, USH1C, GNG5, GNAI3, RASAL1, EDA2R, OR2C1, ATP5MC3, SCFD1, SDHD, MACROH2A1, WNT2B, ACTA2, RPE65, GRIA1, CPNE1, AZF1, PROP1, B3GAT1, SIGLEC8, PAICS, CHD2, GSTM1, PRPF38B,
TIMM8B, DPAGT1, KIF25, ADAMTS12, DARS1, SRSF7, ELOVL2, CEP41, CACNG5, CACNA1G, CRYZ, ZFP37, FUT7, EPHB4, CYP2U1, ABCE1, RPS27L, TCP10L, TGM4, SCD5, CAV3, ACVR2B-AS1, RMI1, LSM14B, EIF1AY,
GREM1, COL1A1, CALCB, ADRA1D, STARD13, TIMM9, THBS2, WEE1, CFAP70, FARP1, LSM8, SELENOF, PAQR4, OR1E1, PRR34, HIGD1A, PTPRO, VIP, GBE1, ENTREP2, AKR1B10, PTPN12, NAA50, ACOT11, GTF2A2,
SEMA4G, BRD7, KIR2DL1, EIF3E, KCNJ10, MSL1, GML, OR5I1, ADAM5, PPM1F, SLBP, OLIG2, PRY, SLCO1A2, TTYH1, PRDM5, KRT83, CXCR1, ADCYAP1, NAMPT, ADSS2, RIC3, CLEC4E, ADAM20, GFUS,
OR6A2, ASMTL-AS1, GRM2, MYOZ3, OASL, MSTN, CST8, CCT5, CUL5, PHKB, TAS2R13, MDFI, OR12D3, PPBPP2, SPTSSA, VTI1B, A4GNT, DCHS2, VPS9D1, NEUROD4, ZBTB24, OLA1, LRRTM4, DIPK2B, SLC5A5,
EEF1D, SUB1, UBE2E3, CHRM5, HEATR6, GPA33, SLC5A7, TSHR, MC5R, AMELX, USP9Y, GNB5, TMED10, INPP5D, DSG3, NPY6RP, NDUFB3, PKP3, TMEM11, PCID2, ZNF623, PRR16, HEATR3, KCNJ1, SMCP,
METTL5, IFNA16, KRT10, MAGOH, FRS3, GPR35, NFIX
